Organism: Homo sapiens
Source: Enrichr library RNAseq Automatic GEO Signatures Human
Set type: genes differentially expressed between conditions of a GEO RNA-seq study

Up-regulated or higher (250):
ABCB1, AC011043.1, AC025335.1, ADCY1, AFF2, AGAP1, AGO2, AGO4, AGPAT3, AHRR, AKNA, ANK2, ANKRD1, ANKRD10, ANTXR1, AP006285.1, AP006285.2, APOLD1, ARFGEF3, ARHGAP32, ARL10, ARL4C, ARNT2, ARSB, ARVCF,
ASAP2, ATF3, ATF5, ATL3, ATRNL1, ATXN1L, BACE1, BMP8B, BMPR2, BRPF3, BRSK1, C14orf132, C19orf38, C22orf23, C3orf62, CABLES2, CACNA1B, CACNA1C, CD2BP2, CDKN1A, CEACAM19, CEMIP2, CENPBD1P, CERK, CFAP70,
CHD5, CHKA, CHPF2, CHST3, CICP27, CLN8, CMTM4, CPA4, CPS1, CR2, CRTC1, CSPG5, CUX1, CYP2U1, CYTH2, DCLK2, DENND2A, DIP2A, DLG5, DNAH17, DNAJB5, DNASE1, DOCK3, DST, DUSP8,
EBF4, EMILIN2, EML5, EML6, EMP3, ETNK1, EVC, EXOSC6, FBXL17, FCGBP, FJX1, FLNC, FMNL3, FOSL2, FUT1, FZD6, GAS2L3, GOLGA2P5, GOLGA8A, GOLGA8B, GPAT4, GPATCH2L, GPR161, GTF2IP20, GUCY1A2,
HECA, HEG1, HGSNAT, HIPK1, HIPK2, HMGCS1, HRK, HSPA8, IL31RA, INHBE, IQCE, ITPRIPL2, JUND, KHNYN, KIAA1549L, KIF3B, KIF5C, KIRREL1, KLF11, KLHL42, KRTAP5-1, L1CAM, LAMA3, LEAP2, LONRF2,
LPCAT1, LPIN1, LYST, MAFG, MARK4, MIB2, MICALL1, MINAR1, MKNK2, MR1, MT-CO2, MT-CYB, MT-ND2, MTATP6P1, MTCL2, MYEF2, MYO3A, MYO5B, NIBAN1, OLFM1, OTUD1, OTUD7A, PAM, PAN2, PARD3B,
PARP6, PCLO, PCNT, PCNX2, PDE3B, PER3, PHF2, PILRB, PLAGL1, PLEKHH1, PLIN4, PPARA, PPP1R15B, PPP1R26, PPP2R2C, PRDM15, PRKN, PRMT2, PROB1, PRSS23, PTPN21, PTPN3, PURB, QRICH2, RAB15,
RAB3C, RAB5B, RALGPS1, RAPGEF3, RASGRF2, RC3H2, RCAN2, RELN, RFLNB, RFX3, RIMKLA, RNF157, RNF217, ROS1, RP11-644F5.10, RP5-1187M17.10, RYR2, SACK1H, SACS, SAP30L, SCARA5, SDK1, SH2D3C, SH3PXD2A, SHC2,
SHISA4, SLC1A3, SLC1A4, SLC4A8, SLC7A6, SNN, SOCS7, SORCS1, SORT1, STOX1, STUM, STXBP5, SYT14, SYTL5, TBC1D2B, TBC1D5, TCAM1P, TFPI, TFRC, TNFRSF12A, TPTEP1, TRAF3, TRPC1, TTC28, TTLL7,
TUBB4B, UNC13A, VIM, VSTM4, WASH5P, WIPF1, WSCD1, WWC3, YJEFN3, ZBED8, ZBTB20, ZBTB37, ZC3H12C, ZC3HAV1, ZCCHC14, ZDHHC11, ZDHHC14, ZFTA, ZKSCAN1, ZMAT1, ZNF264, ZNF331, ZNF514, ZNF862, ZNF891

Down-regulated or lower (250):
ABCB6, ADAMTS1, ADH5, ADSL, AHCYL1, AIFM1, AK2, ALAS1, AMOT, APEH, APOBEC3C, APTX, ARMCX5, ARRDC4, ASNSP1, ATIC, ATP5F1B, ATP5F1E, ATP5MF, BAMBI, BCOR, BHLHE40, BOLA3, BZW2, C1QBP,
C8orf33, CA2, CALM1, CBY1, CCNB1IP1, CCT4, CCT8, CD63, CDC25A, CDC45, CDC6, CDK6, CHMP2A, CITED2, CMBL, COL9A3, COTL1, COX4I1, CRYBB2P1, CSE1L, CUL4B, CUTC, CXCR4, CXorf38, DAP3,
DDIT4, DDX19B, DEPTOR, DIABLO, DKC1, DLX1, DLX2, DLX5, DRAP1, DTL, EBNA1BP2, ECI2, EIF2B3, EIF4EBP1, EIF5, EIF5A, EXO1, FARSB, FBL, FH, FUOM, GAPDH, GART, GEMIN5, GLA,
GLDC, GOT1, GPX1, GRPEL1, GTF2H3, GTPBP4, H1-0, HADHA, HAS2, HDDC2, HDGF, HES1, HEY1, HILPDA, HNRNPUL1, HOXA1, HOXA10, HOXA5, HOXB5, HOXC10, HOXC4, HOXD13, HSP90AB1, HSPA4, HSPA9,
ID2, IER3, IGFBP2, IGFBP5, ILF3, IRS4, KARS1, KCNJ5-AS1, KLF10, LAPTM4B, LBH, LDHA, LDHB, LGMN, LRATD2, LRIG3, LSM12, LSM4, MAF, MAP2K6, MARCKSL1, MCCC2, MCM4, MCM6, MRPL12,
MRPL17, MRPS16, MRPS23, MRPS34, MRTO4, MTCH2, MTHFD1, MYC, NAA15, NAT10, NDUFB10, NDUFB8, NEFL, NEFM, NFXL1, NHP2, NIPSNAP1, NKRF, NLN, NME1, NOG, NOLC1, NOP56, NPM3, NRGN,
NRP1, NUFIP1, NXT1, OAF, OGFOD1, OR7E38P, PAQR5, PARK7, PARL, PARP1, PDAP1, PDCD2L, PDE4B, PDHB, PDK1, PEBP1, PES1, PFDN2, PGK1, PIK3R3, PLD6, POLE3, POLR1B, POLR3C, PPAN,
PPP1R14B, PRDX6, PRELID1, PREP, PRMT5, PRPS1, PRPSAP2, PRR13, PSMB2, PSMD11, PSMD8, PSME3, PTCD2, RCL1, RFC2, RP6-24A23.6, RPL10A, RPL12, RPL19, RPRD1B, RPS3A, RPS4X, RUNX1T1, RUVBL1, RWDD2B,
SAE1, SEMA3A, SEPTIN6, SERPINF1, SFXN2, SIX1, SKIC8, SLC2A3, SLC6A6, SMAP2, SMOC1, SNCG, SNHG32, SNRPA, SNRPC, SORD2P, SOX9, SSBP1, SSBP3, STN1, TAMM41, TFAP4, TIMM10, TMA7, TMEM177,
TMEM255A, TMT1A, TPGS2, TSC22D3, TSR1, TTC27, TUFM, TXN, TXNIP, TXNRD1, UCP2, UNG, UTP15, UTP4, VPS72, WDR3, WDR77, XRCC5, XRCC6, YARS1, YTHDF2, YWHAB, ZIC2, ZIC3, ZMYND8

Gene set: Lysine Benzoylation Histone Mark GSE108469 1
Study: GSE108469
